Organism: Homo sapiens
Source: Enrichr library LINCS L1000 Chem Pert
Set type: genes differentially expressed after treatment with a drug or compound
Resource: https://clue.io/

Up-regulated or higher (69):
- ABHD5 (abhydrolase domain containing 5, lysophosphatidic acid acyltransferase)
- ACRV1 (acrosomal vesicle protein 1)
- ADCY2 (adenylate cyclase 2)
- ADH5 (alcohol dehydrogenase 5 (class III), chi polypeptide)
- AKAP13 (A-kinase anchoring protein 13)
- APOC4 (apolipoprotein C4)
- APOE (apolipoprotein E)
- ARHGAP35 (Rho GTPase activating protein 35)
- ASGR2 (asialoglycoprotein receptor 2)
- ASH1L (ASH1 like histone lysine methyltransferase)
- ASMT (acetylserotonin O-methyltransferase)
- ASRGL1 (asparaginase and isoaspartyl peptidase 1)
- ATP11A (ATPase phospholipid transporting 11A)
- ATP6V1C1 (ATPase H+ transporting V1 subunit C1)
- ATP9A (ATPase phospholipid transporting 9A)
- BCR (BCR activator of RhoGEF and GTPase)
- BRCA2 (BRCA2 DNA repair associated)
- BTF3P11 (basic transcription factor 3 pseudogene 11)
- C2CD5 (C2 calcium dependent domain containing 5)
- CACNG5 (calcium voltage-gated channel auxiliary subunit gamma 5)
- CDHR1 (cadherin related family member 1)
- CENPN (centromere protein N)
- CENPS (centromere protein S)
- CLDN14 (claudin 14)
- COCH (cochlin)
- COL8A2 (collagen type VIII alpha 2 chain)
- COPZ2 (coat protein complex I subunit zeta 2)
- CPA4 (carboxypeptidase A4)
- CTSE (cathepsin E)
- DLEC1 (DLEC1 cilia and flagella associated protein)
- DNAJC4 (DnaJ heat shock protein family (Hsp40) member C4)
- DNAJC9 (DnaJ heat shock protein family (Hsp40) member C9)
- DYNC2LI1 (dynein cytoplasmic 2 light intermediate chain 1)
- EPB41L1 (erythrocyte membrane protein band 4.1 like 1)
- EPOR (erythropoietin receptor)
- ERLIN1 (ER lipid raft associated 1)
- FAM234B (family with sequence similarity 234 member B)
- FBXO9 (F-box protein 9)
- GLP2R (glucagon like peptide 2 receptor)
- GNAO1 (G protein subunit alpha o1)
- GNG11 (G protein subunit gamma 11)
- GPD2 (glycerol-3-phosphate dehydrogenase 2)
- GRID2 (glutamate ionotropic receptor delta type subunit 2)
- GYS1 (glycogen synthase 1)
- HDGFL3 (HDGF like 3)
- HHLA1 (HHLA1 neighbor of OC90)
- HLA-DQB1 (major histocompatibility complex, class II, DQ beta 1)
- HSD17B11 (hydroxysteroid 17-beta dehydrogenase 11)
- IL13RA1 (interleukin 13 receptor subunit alpha 1)
- JUN (Jun proto-oncogene, AP-1 transcription factor subunit)
- KDM6A (lysine demethylase 6A)
- KIF2C (kinesin family member 2C)
- L1CAM (L1 cell adhesion molecule)
- L1TD1 (LINE1 type transposase domain containing 1)
- MAOB (monoamine oxidase B)
- MNAT1 (MNAT1 component of CDK activating kinase)
- NOLC1 (nucleolar and coiled-body phosphoprotein 1)
- NOS3 (nitric oxide synthase 3)
- RAB27A (RAB27A, member RAS oncogene family)
- RAB3GAP1 (RAB3 GTPase activating protein catalytic subunit 1)
- RBM15B (RNA binding motif protein 15B)
- RETREG2 (reticulophagy regulator family member 2)
- SLC27A3 (solute carrier family 27 member 3)
- SMNDC1 (survival motor neuron domain containing 1)
- SNCA (synuclein alpha)
- TCEA2 (transcription elongation factor A2)
- TRIM13 (tripartite motif containing 13)
- UBE2C (ubiquitin conjugating enzyme E2 C)
- UBQLN2 (ubiquilin 2)

Down-regulated or lower (28):
AGK, ARID4B, C21orf91, CDKN1C, CDKN2A, CLEC7A, DICER1, DTNA, EIF5A, ETHE1, GMDS, GOLGA1, GTF2E2, HAVCR1, HLA-DMA, HSPH1, HTR5A, IFT122, IGF1R, IGHM, ITIH4, KCND3, PHGDH, RBKS, TATDN2,
TBC1D1, TCF12, VPS26C

Set: CPC012 HA1E 6H-BRD-K62169556-10.0
